# ABL2 knockdown 96h HEPG2

Organism: Homo sapiens
Source: Enrichr library L1000 Kinase and GPCR Perturbations
Set type: genes differentially expressed after knockdown, knockout, mutation or overexpression of the named gene
Resource: https://clue.io/

Up-regulated or higher (300):
ABHD6, ABI3BP, ADAM20, ADAM30, ADAM5, ADCY10, ADCYAP1R1, ADGRB3, ADRA1A, ADRA1D, ADRB3, AIPL1, AIRIM, ANKMY1, ANKS1B, APOL2, ARHGAP33, ASMTL-AS1, ATF6, ATG4B, ATP7A, ATP8B3, BCL2, BRSK2, BTAF1,
BTN2A3P, C1orf159, CABP5, CACNA1C, CACNA1G, CARD14, CCDC181, CCDC57, CCNJL, CCT8L2, CDH8, CDK5R1, CDKAL1, CDKL3, CEP135, CFAP74, CHAT, CHRNA10, CHRNB4, CNNM2, CNTN5, CPOX, CROCCP3, CRX, CRYBA2,
CSN3, CSRNP3, CT62, CTAGE1, CTAGE11P, CTRL, CYSLTR1, DAB1, DCAKD, DCC, DDR1-DT, DDX4, DGKG, DISC1, DLG2, DLG4, DLGAP1, DLX6, DMWD, DNAH17, DNM2, DYM, DYRK1A, EDA, EFNA2,
EPHA5, EPM2A, ETV7, EXOC2, EXOC6B, F2RL3, FABP2, FAM182A, FAM182B, FAM186A, FAM20B, FBXO22, FGF12, GAGE1, GCM1, GH2, GLI1, GNAT1, GNGT1, GNL3LP1, GNRHR, GP5, GPR135, GPR162, GPR173,
GPR25, GRK1, GRM7, GTPBP1, H2AC15, H2AC16, H3C12, H4C2, HAND2, HDGFL3, HIF3A, HLA-DRB6, HMGCR, HMGN5, HMHB1, HOXD9, HYDIN, IBA57, ID2B, IDUA, IFNA10, IFNA2, IFNA6, IFNW1, IGH,
IGSF9B, IKZF1, IL1A, IL1B, IL23A, ITSN1, JPH2, KALRN, KANK3, KCNA2, KCNAB3, KCNB2, KCNC2, KCND1, KCNJ14, KCNV1, KDM4D, KIAA1549L, KLHL20, KNL1, LARGE1, LINC00474, LINC01711, LOC100093698, LOC100130331,
LOC145678, LOC257152, LOC51145, LOC647070, LOXL1, LRCH3, LRRC40, LRRN2, LTB4R2, LZTS1, MAGIX, MAU2, MCF2L2, MECP2, MED14, MGC2752, MTOR, MYCT1, MYO3A, NCK1, NF1, NFKB2, NKAIN1, NOL10, NOS1,
NPAT, NPHP1, NPHP4, NPR2, NPY2R, OPRD1, OPRM1, OR1A1, OR1F2P, OR2B2, OR2H2, OR7C1, OR7E24, ORC4, OTOF, PAX3, PAX4, PAX5, PCDH11X, PCDHA6, PCDHA9, PCDHB1, PCDHGA1, PDC, PDE4A,
PDE6H, PEX5L, PHTF1, PIK3R4, PKN2, POGLUT1, PPARD, PPEF1, PPFIA3, PREX2, PRPF38B, PSORS1C1, PTK2B, PTPRH, PURG, PYHIN1, QPCTL, QSER1, QTRT2, RAB40AL, RANBP10, RARS2, RASGRP2, RBM26, RBM48,
RCE1, RCVRN, RFC1, RGSL1, RHO, RIF1, RPE65, RPL18, RPL9, RPS16, RS1, S1PR5, SAA3P, SACK1E, SCAND2P, SCN10A, SCN11A, SDF2, SIGLEC8, SIK2, SIRT4, SLC14A2, SLC19A4P, SLC25A14, SLC45A2,
SLC5A4, SLCO5A1, SLITRK3, SMIM2, SPACA1, SPAM1, SPATA31C2, SPATA6L, SRSF11, SSX7, ST6GALNAC2, TACR1, TAF6L, TAS2R10, TBC1D29P, TBCCD1, TBR1, TBX2, TCL6, TCP10L, TEX15, TEX41, TIMM17B, TLX2, TMC7,
TNR, TP73, TRBC2, TRIM48, TRMT9B, TRPV5, TTLL5, TULP2, UBXN7, UCP3, URB1, USH2A, VPS50, VPS53, WAPL, YY2, ZBP1, ZNF132, ZNF157, ZNF224, ZNF235, ZNF274, ZNF695, ZSCAN2, ZZEF1

Down-regulated or lower (300):
ABO, ACSM1, ACTR1B, ADAMTSL4, ADCY1, ADM2, AFTPH, AGAP2, AK1, ANXA7, AP3D1, APAF1, ARHGAP1, ARL1, ASIC4, ATP8B2, BCKDHB, BCL7C, BMP3, CAMK2G, CAV3, CBY1, CCDC51, CCNO, CCT4,
CCT7, CDH15, CDK5RAP2, CEBPB, CEMP1, CEP250, CHMP4A, CHRND, CIAO1, CIZ1, CLTA, CLUHP3, CNN2, COG4, COG7, COL11A2, COMMD4, COQ7, CTDSPL, CWF19L1, DAP3, DCTN1, DGKQ, DHX30, DKFZP434A062,
DMAC2L, DNAJB12, DNM1L, DOP1A, DRG1, DTNB, DUS2, DUSP3, E2F1, ECHS1, EDEM2, EEF1A1, EEF1G, EIF4B, EIPR1, EPB41L1, EPHA1, ETFB, EXOC7, EXOSC2, EXOSC7, FAHD2A, FAM120A, FGF6, FKBP15,
FLJ20712, FOXD2, FRMD8, GCGR, GDF15, GFER, GIT2, GLE1, GMPPB, GMPR2, GOSR2, GRIK3, GSK3A, GUCA1B, HADHA, HARS2, HAX1, HDGF, HDLBP, HECW1, HFE, HIF1A, HNF1A, HNRNPA1, HSD17B10,
HYAL3, IBSP, IBTK, IFNA21, IKBKB, IL12RB1, IL17RC, IPO8, ITPK1, IVD, JRK, KANSL3, KARS1, KCNH4, KEAP1, KHNYN, KIAA0586, KIT, KMT2D, KRR1, KRT3, KRT33B, LAMA4, LIMD1, LIMK2,
LMTK2, LOC220077, LRTM1, MAP2K5, MAPKAP1, MCM3AP, MCTP2, MED20, MICU1, MIOS, MLX, MRPL3, MRPL9, MRPS11, MRPS16, MTHFR, MTIF2, MUS81, MYH15, MYL3, MYOD1, NAA80, NABP2, NAGLU, NECTIN1,
NEDD8, NFX1, NME1, NOL12, NPM1, NPRL3, NSA2, NUDT13, NUDT18, OAZ3, OGG1, OPRL1, OR7A17, OXA1L, P2RX2, PAGR1, PCDHA5, PCMT1, PCYT1A, PDCD2, PDPR, PDSS2, PEX10, PEX13, PEX16,
PKP4, POLR2J4, PPCS, PPIA, PPIL6, PPM1G, PPP2R2D, PPP4C, PRAMEF12, PRDM5, PRMT2, PRPF4, PSMA7, PSMB5, PSME1, PSPN, PTGS2, PTPN11, PTPN18, PUS7L, R3HCC1, RAB11FIP3, RAB22A, RAB27B, RAB3D,
RAPSN, RBBP9, RBM34, RCC1L, RECQL5, RGS11, RHOD, RITA1, RPL14, RPL15, RPL19, RPL3, RPL30, RPL31, RPL37, RPL39, RPL4, RPL41, RPL6, RPL7A, RPLP0, RPN1, RPS13, RPS15, RPS18,
RPS23, RPS24, RPS27A, RPS29, RPS4X, RPSA, RRP7A, RTCB, RWDD2A, SCLY, SDR39U1, SEC24D, SIL1, SIRAL2, SLC12A4, SLC25A16, SLC25A38, SLC35A3, SLC35C1, SLC5A2, SLC6A11, SMARCC1, SNAPC5, SPG21, SPIDR,
SPR, SS18L2, SSTR1, ST8SIA2, STX4, SUPT16H, TAAR5, TADA3, TBC1D30, TBL1Y, TEX13A, TFCP2L1, THOC5, TINF2, TMED1, TMEM109, TMEM80, TNK2, TOLLIP, TPSG1, TPT1, TRAPPC12, TRAPPC9, TSR3, TUBGCP2,
TUFM, TXNRD3, TYMS, UBE2D4, UFSP2, UQCR10, UQCRC2, URI1, USF2, USP2, VN1R1, WASHC3, XPA, YIPF2, ZBTB14, ZBTB7B, ZHX3, ZIC4, ZMYM6, ZNF208, ZNF33B, ZNF460, ZNF613, ZNF710, ZNF821
